Organism: Homo sapiens
Source: Enrichr library RNA-Seq Disease Gene and Drug Signatures from GEO
Set type: genes differentially expressed between conditions of a GEO RNA-seq study
Resource: http://www.ncbi.nlm.nih.gov/geo/

Up-regulated or higher (495):
ABR, AC027612, ACADVL, ACTA2, ACTG1, ACTN1, ADAM9, ADGRE5, ADM, AFAP1, AFF1, AHNAK, ALPK2, ANXA1, ANXA2, ANXA5, ANXA6, AP000769, AP2M1, AP3D1, APLP2, APMAP, APP, ARHGAP1, ARID5B,
ARPC1B, ASPH, ATF3, ATF4, ATN1, ATP2B1, ATP6AP1, ATP6AP2, ATP6V1G1, BCAR1, BCAT1, BGN, BIRC2, BIRC3, BMP1, C11orf96, C1QTNF1, C3, CALD1, CALR, CALU, CAMK2D, CANX, CAPN2, CAPNS1,
CASP4, CAVIN1, CCDC47, CCDC80, CCL2, CCN1, CCN2, CD164, CD44, CD46, CD47, CD59, CD63, CD81, CDH2, CDK2AP1, CDK2AP2, CEACAM1, CEBPD, CHPF, CKAP4, CLSTN1, CLTC, CLU, CNN2,
CNN3, CNOT12, COL12A1, COL16A1, COL1A1, COL1A2, COL3A1, COL4A1, COL4A2, COL5A1, COL5A2, COL5A3, COL6A1, COL6A2, COL6A3, COLEC12, COLGALT1, COPA, COPB2, COTL1, CPD, CREB3L1, CREB3L2, CRELD2, CRIM1,
CRTAP, CSF1, CST3, CTNNA1, CTSB, CTSL, CTTN, CXCL1, CXCL12, CXCL14, CXCL8, CYBRD1, DAB2, DAP, DCLK1, DDAH1, DDOST, DDR1, DEGS1, DKK3, DLC1, DNAJC10, DNAJC3, DST, DSTN,
DUSP6, ECE1, EDEM3, EEF1A1, EEF2, EFNA1, EHD1, EHD2, EHD3, ELL2, EMILIN1, EMP1, ENG, EPAS1, EPHA2, ERAP1, ERLEC1, ERP44, ERRFI1, F2R, F2RL2, FADS3, FAP, FBN1, FGFR1,
FKBP1A, FKBP9, FNDC3A, FNDC3B, FOSL1, FOSL2, FRMD4A, FSTL1, FTH1, GADD45A, GADD45B, GALNT10, GALNT2, GARS1, GBF1, GFPT1, GLB1, GLRX, GNAS, GNG12, GOLGA4, GOLGB1, GOLM2, GORASP2, GPC1,
GPC6, GPX3, GPX8, H2AC18, HDLBP, HEG1, HERPUD1, HIF1A, HIPK2, HLA-A, HLA-B, HLA-C, HM13, HMGA2, HMGCS1, HSP90B1, HSPA5, HYOU1, ICAM1, IER3, IER5L, IFI16, IFITM2, IFITM3, IFNGR1,
IGF2, IGFBP2, IGFBP5, IL13RA1, IL1A, IL1B, IL32, IL6ST, IQGAP1, ITGA5, ITGAV, ITGB1, ITGB5, ITM2B, ITPRID2, JUNB, KDELR2, KIRREL1, KRT18, L1CAM, LAMA4, LAMB1, LAMB2, LAMC1, LAMP2,
LAPTM4A, LASP1, LCMT2, LDLR, LGALS1, LGALS3, LGALS3BP, LGR4, LGR5, LIFR, LIPA, LMAN1, LMAN2, LMNA, LMO2, LOX, LOXL1, LOXL2, LRP1, LRRC17, LRRC59, MAGED1, MAGED2, MAGT1, MANF,
MAP1LC3B, MAP7D1, MARCKS, MBNL2, MCFD2, MEST, MFAP4, MGP, MIA3, MMP1, MMP14, MMP2, MPZL1, MRPS6, MSRB3, MT-ND5, MT-ND6, MT2A, MTND1P23, MVP, MYDGF, MYH9, MYL6, MYLIP, MYO1B,
MYOF, NAMPT, NAV1, NBL1, NCOA4, NCOR2, NCSTN, NDRG1, NES, NFE2L1, NFIX, NFKB1, NFKBIA, NIBAN2, NID2, NME2, NNMT, NOMO1, NOMO2, NOTCH2, NPC2, NRP1, NT5E, NUCB2, OLFM3,
OPTN, OS9, OSMR, P3H3, P4HB, PABPC1, PAM, PCDH18, PCOLCE, PCSK9, PDGFRB, PDIA3, PDIA4, PDIA6, PEA15, PEG10, PGF, PGM3, PGRMC1, PHLDA1, PHLDA2, PHLDB2, PINK1, PKM, PLAT,
PLAU, PLAUR, PLEC, PLIN3, PLK2, PLOD1, PLOD3, PLSCR4, PLXNB2, PODXL, POFUT1, PON2, PPFIBP1, PPIB, PPP1R18, PRDX4, PRDX6, PRKCSH, PRNP, PRSS23, PSAP, PSG2, PSME1, PSME2, PTP4A2,
PTTG1IP, PTX3, PXDN, QSOX1, RAB1A, RAB5B, RAB7A, RACK1, RAI14, RAP1B, RCAN1, RCN1, RCN2, REEP5, REXO2, RGMB, RHOC, RHOQ, RIPOR1, RNF181, RNF7, RP11-325O24, RPL10, RPL11, RPL18,
RPL19, RPL26, RPL3, RPL31, RPL32, RPL34, RPL35, RPL36AL, RPL37A, RPL38, RPN1, RPN2, RPS10, RPS12, RPS15, RPS15A, RPS17, RPS18, RPS4X, RPS5, RPS8, RRBP1, S100A10, S100A11, S100A6,
S1PR3, SARAF, SCARA3, SCARB1, SDC2, SDF4, SEC24A, SEC24D, SEC31A, SEC61A1, SEC61G, SEC63, SEL1L, SELENOS, SEMA3A, SEMA3C, SERP1, SERPINB6, SERPINE1, SERPINE2, SERPINF1, SERPINH1, SH3BGRL3, SHC1, SLC25A37,
SLC38A2, SLC39A14, SLC7A1, SMAD3, SND1, SOD2, SOX9, SPARC, SPRY1, SPTBN1, SQSTM1, SSR1, SSR2, SSR4, STAG2, STK40, SULF2, SURF4, SYNPO, SYVN1, TAGLN, TAGLN2, TAPBP, TDO2, TFG,
TFPI, TGFB2, TGFBI, TGFBR2, TGOLN2, TIMP1, TIMP2, TLN1, TMBIM6, TMED9, TMEM184B, TMEM248, TMSB10, TMSB4X, TNC, TNFAIP2, TNFAIP3, TNFSF15, TPM1, TPM4, TPP1, TPT1, TRAM1, TRAM2, TSLIG3A,
TSPAN11, TSPAN3, TXNDC5, UBE2J1, UGCG, UGGT1, UPP1, VCAM1, VCL, VIM, WARS1, WWTR1, XBP1, XPOT, YBX3, ZFP36L1, ZFP36L2, ZNF302, ZNF385A, ZYX

Down-regulated or lower (498):
XAGE1B, HES1, PSMB4, CSRP1, TUBB, PKP1, FKBP3, MT-CO3, ALMS1, XPO1, ILF3, TPI1, H2BC4, MTRNR2L12, FARP1, PHB1, EIF3C, OLFM1, PLK1, CLVS2, TNFAIP6, FADS1, PRC1, MT-ND4L, SNRPD2,
CRLF1, RPS25, ARID1A, BUB1B, FTL, NAE1, CDC25B, SRSF10, SRSF7, YBX1, LRRC75A, PRMT5, DDX3X, TOMM6, TRIM28, PSMD4, SORD, RNASEH2C, CDK1, YWHAE, SH3PXD2A, CALM1, PCSK2, HNRNPAB, RRM2,
H4C14, SEC11C, GSTM1, SLC26A2, TNPO1, SKP1, FZD4, MT-ATP6, FNBP1, SUGT1, STEAP1, RPS20, RPL22, RPL15, MT-CYB, RPS11, CHD3, GLG1, H1-10, NELL2, PPIA, PDAP1, PSMD14, BIRC5, H3-3A,
CCT7, ST13, TIMM13, SRSF3, UBE2S, TAFA5, EIF1AX, MRPL12, GSTM4, PRR13, CCND1, MT-CO1, HSPD1, MRPS23, SMARCC1, CITED2, FUS, MATR3, RPS27A, BCL11B, DLG2, TIMCC, CYRIB, NPY, CLDN1,
TCF3, PPA1, PSMB5, H2AC12, ID2, ENO1, RPS3, H2AZ1, GAPDH, HSP90AB1, STMN1, PDLIM5, H3C10, SMC4, FADS2, HNRNPL, DKK2, EPB41, RERE, PRRC2C, PTMA, NME4, RPL5, SMARCA4, CDC20,
FEZF1, SYNCRIP, SF1, IPO5, RBX1, UGT3A2, CCNB2, SYNE2, DLGAP1, EIF4G2, PHB2, THY1, CYC1, MRPL20, CES1, H2BC10, PRDX2, OTX2, MT-ND4, EIF4B, SRSF2, FCGRT, SMC3, MACROH2A2, PRKDC,
DPYSL5, SRP9, IGSF10, TOP2A, ASPM, ATP5F1B, ENO2, HNRNPM, MYEF2, RBM11, EIF1, CYCS, C1QBP, HINT1, H2AC16, CAD, DCTPP1, HNRNPH1, PSMB1, HNRNPA2B1, H2BC9, RPS2, STRAP, SRP14, LAMTOR1,
MRPL51, DDX17, IL1RAP, RPL37, TRAP1, ANLN, EPC1, LMNB2, XRCC6, BDP1, KHSRP, NACA, CNOT1, FUBP1, NRDC, STIP1, STRA13, DUT, EWSR1, CSE1L, FDX1, DNAJA1, SLAIN1, ATP5MG, NAP1L1,
NUCLEOLIN, PSMD7, ILF2, SNRPG, SET, CAV1, PRPF8, LINGO1, KIF23, IRS2, SH2B3, HDAC2, APCDD1, H3C15, MAPK1IP1L, ARHGDIA, HSPH1, RPSA, EIF3A, UHRF1, HMGB2, HSPA8, RPL18A, XRCC5, HSPA9,
TK1, LBR, SMC1A, RPL36A, XRN2, RPL7A, H2BC7, TUBA1B, INCENP, HMGB1, EGR1, KMT2A, PCBP2, MYO10, TUFM, TIPARP, H1-5, UQCRB, SUPT16H, COCH, SPIN1, EIF5B, PAFAH1B2, MT-ND1, AMER2,
KPNA2, TYMS, MKI67, PPP1CA, TCP1, DAB1, ATP1A1, PRKCB, MT-ND3, CFL1, NUCKS1, H2BC21, MTHFD1, CCT6A, POLR2G, RPL4, ALYREF, SRRM2, TRIR, PPEF2, NCKAP1L, EIF3B, EIF5, LDHB, NASP,
H2AX, TLE5, ATF5, ZNF664, ANP32B, MT-ND2, RPS3A, IER2, SLC7A5, PRMT1, LRATD2, GSTP1, EZH2, BARHL2, SSRP1, EZR, PSMC1, NDUFB9, SPAG5, COX7B, RPL23AP42, BUB3, TRPM4, ATP5MC1, UBB,
TFRC, CCNB1, HNRNPR, HNRNPA3, HNRNPK, BANF1, SALL2, CGGBP1, G3BP1, RPL13, MTRNR2L1, WASF1, RRM1, PALS1, TRMT9B, PCNA, MLLT11, RIF1, RCC2, MCM4, PSMC6, MTA2, SNX18, SERBP1, CBX5,
XAGE1A, RPL9P8, NDUFA13, DEPDC1, PARP1, MRPS16, MIF, PSMC3, UQCRH, PSMA1, ATIC, OLFML3, DCXR, CCT8, NSD2, PAPOLA, RAB1B, OAZ1, ATAD2, FOS, RAN, ANP32A, PTPN13, CHAF1A, YWHAQ,
ENSA, NOP56, NAA15, SFPQ, CKS1B, NPTXR, UBA1, MCM7, UQCRQ, SRSF6, FBL, H2AC8, PEG3, PA2G4, SLC25A6, LBH, CKAP5, IGF2BP1, PFN1, LOC102724560, PRDX1, H3C14, MT-CO2, GRP, DAPK1,
SRSF1, HNRNPU, FGF23, CCT5, HOOK1, CAV2, SNRPD1, H2BC12, KDSR, TBC1D15, ECT2, ALDOA, HELLS, TUBB2B, ARC, CKAP2, RCOR1, CYYR1, NONO, CAPRIN1, PFN2, SUMO3, EI24, KIF1A, MCM3,
ZC3H13, RPS19, TRMT112, EEF1D, LDHA, HSPB1, ITM2A, TMPO, TMEM109, NUDC, ZIC2, HNRNPA0, LSM3, CACYBP, AK7, RDX, TRA2B, CCT3, COX7C, MAP1B, UBA52, BEX1, BCLAF1, MCM2, DTYMK,
KNTC1, HNRNPC, APEX1, RALY, MRPS34, PTGES3, MTND2P28, AHCY, EIF3M, DEK, EIF4A1, RANBP1, ANP32E, TPX2, POLD2, H2BC5, MT-ATP8, KCNE3, RPL41, PRPF38A, IVNS1ABP, SUN2, RPS21, NAA50, HNRNPH3,
RAD21, RNPS1, RUBCNL, PTBP1, SF3B2, CD99, STEAP2, COX7A2L, HSP90AA1, BASP1, TUBB4B, MYBL2, CARHSP1, LSM4, NUSAP1, CRIP2, SKA2, DNMT1, H2BC18, TMEM123, NPM1, MTRNR2L8, YPEL5, CENPE, PGK1,
CYP4F22, DYNLL1, MCM5, PPP1R1A, MARCKSL1, DHX9, CYRIA, MYEOV, HSPE1, PREX1, CCT4, PPP6R3, CLSTN2, HCFC1, H4C6, RBMX, MTATP6P1, CENPF, ACTB, ZNF704, NRSN1, MAT2A, HMGN2

Gene list: EWSFLI1 A673 knockdown GSE60949
Study: GSE60949
